BRD-K94801143
Homo sapiens, Harmonizome dataset LINCS L1000 CMAP Chemical Perturbation Consensus Signatures

Set type: small molecule perturbation
Association: gene-small molecule associations by differential expression of gene following small molecule perturbation
Measurement: gene expression by L1000 assay

Increased expression (215):
HLA-DMA, CD19, OPA1, COLEC12, MAGEA3, LBR, FCGR2B, FGGY, SRR, KRT19, FKBP9, MAGEA10, HEATR6, TSPAN32, HLA-DPA1, NIPAL3, MAGEA12, LPGAT1, ADCY3, DMBT1, ANXA7, APPBP2, RRAS2, ALDOC, BLMH,
STX4, IGFBP4, WDR91, SLC12A8, FAT1, CFB, OTOF, TNFRSF1B, SEMA4F, PCYOX1L, HLA-DRB6, FOXA1, UNC119, LIMA1, TMEM120B, FCER2, UCP2, EFS, PREP, INHBB, KANK2, MUC1, C11orf21, RARA, CLK2,
MECOM, H3-3B, PYCR1, EN2, ANXA4, WFDC2, ARL4D, CPOX, TMC6, SERPINA6, PSMA1, CFH, PSMG1, PDIA5, PHACTR4, PLPP2, RABEP1, TBC1D16, CD209, CACNA2D2, LAPTM4B, ADAMTSL4, SHMT2, CACNA1G, SPOP,
GPR161, YWHAZ, ITGAX, GAGE1, CMA1, SAV1, CHIT1, MAP3K12, ERMP1, ANGPTL2, HSD17B10, OR1D2, ELOVL5, ATXN8OS, GABRE, DDX52, GNG13, DPH2, RRP8, MMP19, CEACAM3, PSMB1, ITIH5, SLC29A2, FGF23,
ALOX15, LAMC1, ZNF451, RRAD, CPNE3, ZSCAN9, TTLL3, NOAZFP, JAG2, GOLGA2, VCX2, ZBED5, CLEC2D, PGRMC1, ACSL4, VIPR1, ALDH1A3, PLA2G2A, SUPT20H, ELK1, EDAR, POPDC3, CDR1, CDK8, DCLRE1C,
TRPV2, ADORA2B, ZCCHC24, NECAB3, PBX2P1, CP, PLP2, INO80D, CCKAR, MDK, SLC35B1, SMARCD2, SYNE3, NEUROD4, FCMR, NUP93, GRM4, DCTPP1, ITGB7, CCR7, TOMM34, CCL13, ENO3, ASAP3, MAP3K9,
POM121L2, KPNA3, CCR6, PFDN2, MYH3, HLA-DRA, SZT2, RARRES1, USP46, DYNLT1, FMO1, RAB3A, PHB1, TULP4, H2AC25, RAB6A, ABCA3, GPR63, TP73, SIX1, SLC6A6, CDC25B, DRD2, RBM26, IRAK4,
HADHA, CIITA, QSER1, ZNF587, MARCO, SYT2, HEG1, MPZL1, SLC22A7, FAM86C1P, CEP250, FDFT1, SDHB, PIR, NFKBIE, NUCKS1, RPGRIP1L, GABRA6, B4GALT5, HOXB1, BPIFA1, SNX24, EPOR, ABCB4, MLPH,
PRSS12, SEMA3A, ZNF23, TNR, SYNGR2, FGF18, CYTIP, REXO5, NIPSNAP1, SNED1, TBC1D9, TRH, EMC1, ZNF778, TNNC1

Decreased expression (247):
TPD52L2, SPINK2, HJURP, PIH1D1, GRHPR, KBTBD11, MYL1, SEC61G, MYT1L, NDUFB4, RNASE2, MZF1, ASTN1, ELOB, GIPC2, PLIN4, MAST4, ADM, ADH6, DNTT, SAP30L, ATP5ME, PRG2, TRIP4, COX6A1,
AZU1, BBOX1, CENPM, GKN1, RNPS1, CLINT1, MAP2K5, COPE, NPY1R, CDH12, MGAT4C, RNASE3, PPP2R2B, UBA52, LGR4, EDDM3B, DLGAP2, GID8, SALL1, CAPN9, RAD51, CUL3, HIRA, RBM34, CA2,
LRAT, ZNF140, SYNCRIP, TSPAN2, SULT4A1, MRPL46, RPL28, OIP5, ADAM7, EDIL3, RAVER2, LINC01587, UNG, PARP6, YTHDF1, ATG16L1, OSBPL2, SATB2, PURG, SH2D1A, ZNF444, ZNF189, TEK, SRP14, SLC22A11,
TTYH1, NCAN, CD5L, FAIM, SRRD, MAEA, ERG, KCNN2, ZNF345, ATG13, GBA3, PAH, NUSAP1, WDR1, INTS15, A1CF, EFNA1, CTNND2, SAFB2, EPHX3, ZSCAN5A, LZTFL1, RPA4, SLC28A2, NDUFB8,
PRKAR1B, TAF4, SLCO1C1, TOP1, SLC18A1, CYP4A11, BLM, KRT9, CDH4, RGS19, PIGG, PAX6, FAM174C, INTS3, NOP10, UGT2A3, CWH43, FXYD6, MFGE8, BTF3P11, TUBBP5, PLXNA2, PIK3C2G, NEDD8, PBLD,
TTC1, SNTG2, CTNNA2, ZNF512B, SLC37A4, SLC28A3, SS18L1, ARHGEF4, SERF2, DAZL, ABHD17B, ICE2, DUT, DNAH9, NUP62CL, RCAN3, ABCC2, ACOX3, UCKL1, ACSBG1, SMYD2, PRTN3, REG3A, CTNND1, MRPS2,
TNKS2, PRKCA, ALDH1L1, MCF2L2, TPM2, FBXO28, SCAND1, SMOX, BLNK, MKI67, CCDC144A, SLC17A1, SNHG14, DSG1, HCRTR2, SCN3A, NECAB2, RPRD2, ZNF500, PTOV1, TRPC4, SLC30A3, TUBB4B, PPP3R1, RB1CC1,
BRS3, REG1A, RASSF2, NIN, FAM193A, GRIK1, UBE2J1, FNTA, APOM, ASMT, POP7, MCM5, DPP6, SULT1E1, PRKRIP1, ZNF235, PIN1, BZW2, ATG9A, SLC12A3, CCDC198, FCGR1A, FANCI, FMO5, CHIC2,
DDIT3, ST3GAL6, NDST3, USP29, CDADC1, QPCT, HLA-A, CPEB3, PMM2, GLYAT, PEX26, EAF2, NOP53, ZNF292, RNF44, SPAG11B, RPS15, CYP20A1, SNHG20, PLCH1, ELL2, PAWR, SMPDL3A, IER2, RANGAP1,
EPHA4, UQCRH, GCAT, BIK, CSNK1E, ELANE, PDE8B, ATP9A, BAHCC1, NR2E1, ZNF362, CFL1, TRIM52, WDR76, ACTR5, GPR176, SOX3, RPS21, TESC, DHFRP3, ARL14, MYH15
